Set: CRCGN017_MCF10A.TP53.M_24H:M15
Species: Homo sapiens
Database: Harmonizome dataset Carcinogenome Chemical Perturbation Carcinogenicity Signatures
Description: 2-amino-5-(5-nitro-2-furyl)-1,3,4-oxadiazole 11.11 um perturbation at 24 h in MCF10A.TP53.M (Carcinogenome)
Set type: small molecule perturbation
Association: gene-small molecule perturbation associations by differential expression of gene following small molecule perturbation
Measurement: gene expression by L1000 assay

Increased expression (21):
RPL39L, KLHL21, CNRIP1, MNAT1, FGFR4, AGL, GATA3, CCL2, WFS1, ACAA1, SLC38A6, IKBKE, GCC1, LYN, NUDT9, NDUFB2, ABCA3, CT55, MYH8, ANAPC15, COBL

Decreased expression (15):
- KRT14 (keratin 14)
- CD44 (CD44 molecule (IN blood group))
- RNF167 (ring finger protein 167)
- COG2 (component of oligomeric golgi complex 2)
- CTNND1 (catenin delta 1)
- BASP1 (brain abundant membrane attached signal protein 1)
- SUPV3L1 (Suv3 like RNA helicase)
- COTL1 (coactosin like F-actin binding protein 1)
- IFRD2 (interferon related developmental regulator 2)
- TSPAN15 (tetraspanin 15)
- APPL2 (adaptor protein, phosphotyrosine interacting with PH domain and leucine zipper 2)
- MSN (moesin)
- COPS7B (COP9 signalosome subunit 7B)
- NGRN (neugrin, neurite outgrowth associated)
- MKS1 (MKS transition zone complex subunit 1)
